# MCF7 SB431542 10NM 24H

Organism: Homo sapiens
Source: Enrichr library Sciplex Drug Perturbation Signatures 2025
Set type: genes differentially expressed after treatment with a drug or compound
Resource: https://jaspar.elixir.no/

Up-regulated or higher (500):
AARS1, ABCA12, ABCC5, ABHD12, ABHD3, ABLIM1, ABR, ACIN1, ACLY, AFTPH, AGO2, AGR2, AK3, ALCAM, ALMS1, ANK3, ANKRD17, ANKRD23, ANP32A, APOD, APTX, ARB2A, AREL1, ARF3, ARFGEF1,
ARFGEF3, ARFIP1, ARHGAP35, ARHGDIA, ARID3A, ARID5B, ARMC9, ARRB1, ARSG, ARTN, ASXL1, ATAD2, ATG7, ATL3, ATOSA, ATP11B, ATP2B1, ATP2B4, ATP5F1C, ATP5F1E, ATP5MK, ATP6AP1, ATXN1, ATXN3, AUP1,
AXIN1, B3GALNT2, BABAM2, BASP1, BCAP31, BCL2L1, BCL2L13, BDP1, BMPR1A, BOD1, BRD4, BRD9, BTBD9, BZW2, CACNA1D, CACNG4, CACUL1, CALCR, CALR, CAMLG, CBFA2T2, CCDC170, CCDC186, CCDC83, CCL5,
CCNY, CCSER2, CD2AP, CD320, CDC42BPB, CDC5L, CDT1, CEBPZOS, CELSR1, CENPP, CEP192, CERS2, CES2, CFDP1, CHD4, CHD8, CLASP2, CLDN3, CLTC, CNKSR3, COMMD1, COMMD10, COX6C, CPNE3, CRADD,
CTBP2, CTSA, CTSD, CUL1, CYB561, CYBA, CYP1B1, DAG1, DCXR, DDB1, DDR1, DDX24, DENND2C, DESI2, DHCR7, DIAPH1, DNAH14, DNM1, DNMBP, DPP7, DPYD, DSCAM, DST, DYRK1A, EEIG1,
EFCAB14, EIF3B, EIF4E, EIF4E2, EIF5B, ELAPOR1, ELF2, ELL, ELP2, ELP4, ENOX2, ENPP1, EPB41, EPB41L5, EPHA4, ERBB4, ERMP1, ESR1, EXOC2, EYA3, FAM174B, FBP1, FBXO34, FCHSD2, FEZ2,
FHIT, FLNB, FMN1, FNBP1, FOXA1, FOXK2, FOXRED2, FREM2, FTL, FUT8, FZR1, GABPB1, GALNT3, GANAB, GATA3, GEMIN5, GFM1, GFM2, GGCX, GIGYF2, GNA14, GNB5, GNGT1, GNPNAT1, GOLGB1,
GREB1, GRHL2, GSE1, GSN, GTF2IRD2B, H2AC6, H3C4, HELZ, HERC1, HLCS, HM13, HNRNPR, HNRNPUL1, HOOK2, HPRT1, HRNR, HS6ST3, HSDL2, HSPA5, HUWE1, IARS1, IFRD1, IGF1R, IGFBP4, IGFBP5,
IKBKB, INTS6, IQGAP1, ITGB4, ITPK1, JARID2, JMJD1C, KANSL1, KAT6B, KATNBL1, KBTBD2, KCMF1, KCNAB2, KDELR1, KIAA0232, KIAA0319L, KIF16B, KIF1B, KLHL36, KLK11, KMT2C, KNL1, KPNA1, KPNA2, KRT19,
KRT8, KRT81, KTN1, LAMP2, LCLAT1, LCOR, LDAH, LIN52, LMBR1, LMX1B, LONRF2, LRCH1, LRIF1, LRP10, LSG1, LTBP1, LYPD6, MACROD2, MACROH2A1, MAP3K3, MAP3K5, MAPK1IP1L, MAPKAP1, MARCHF7, MBNL1,
MBTD1, MBTPS1, MDGA2, MED13, MED13L, MELK, MLLT3, MRPS18B, MRS2, MSI2, MYCBP2, MYL12B, MYO10, MYO16, MYOF, NAA50, NCAM2, NCEH1, NCOR2, NEMF, NEO1, NINL, NIPBL, NLK, NOS1AP,
NPEPPS, NR6A1, NRCAM, NRG3, NRP1, NSMCE2, NT5C2, NUCB2, NUFIP2, NUP214, NVL, NXNL2, OGA, OGDH, OPA3, ORAI2, OS9, OSBPL10, OSBPL1A, OSGIN2, PABPC1, PCGF3, PCNT, PCNX1, PDE4D,
PDE7A, PDIA6, PDXK, PDZRN3, PEX14, PIGS, PIP4K2A, PITPNA, PKM, PKN2, PKP4, PLCB1, PLCXD3, PPM1L, PPP1R13B, PPP3CA, PRAF2, PREX1, PRKD2, PRKDC, PRLR, PSMD1, PTK2, PTPRA, PTPRF,
PTPRK, R3HCC1L, RAB40C, RAB6A, RAB7A, RABEP1, RACK1, RAD51B, RAD9A, RALGAPA1, RALY, RAMP3, RAPGEF1, RB1, RBM47, RDH13, RDX, RERE, RETREG3, RGS6, RHOBTB3, RIGI, RIMS2, RNF115, RNF216,
RNF43, RNFT2, ROCK2, RPAP2, RPL11, RPL15, RPL18, RPL3, RPL30, RPL34, RPL35, RPL37, RPL37A, RPRD1A, RPRD2, RPS21, RPS3, RPS8, RXRA, SAMD8, SCAF4, SCAF8, SCAP, SCCPDH, SCD,
SCRN1, SCUBE2, SDC4, SDK1, SEC24D, SECISBP2L, SEMA3C, SERPINA3, SETD5, SETX, SF3B1, SGCG, SH3BP5, SHTN1, SIDT1, SIN3A, SIPA1L3, SKAP2, SLC12A2, SLC19A1, SLC24A3, SLC25A21, SLC25A24, SLC38A12, SLC38A6,
SLC39A6, SLC6A14, SLC6A4, SLC7A5, SMYD3, SNX24, SORT1, SPAG7, SPATA13, SPATS2, SPIDR, SPPL3, SPRED2, SPTLC1, SPTSSB, SRGAP1, SS18L1, SSBP2, STAT1, STC2, STK39, STRN3, STX8, STXBP5, SUGP2,
SULF2, SYNGR2, SYNPO2, SYTL2, TAF15, TANC1, TAOK1, TATDN1, TBC1D9B, TBL1XR1, TDP1, TECPR1, TET3, TEX14, TFF1, TGOLN2, THBS1, THRB, THSD4, TIAM1, TLE3, TLK1, TM9SF4, TMBIM6, TMEM164,
TNRC18, TOB1, TRAPPC9, TRIM44, TRIP12, TRPC1, TSC1, TSLIG1, TXNIP, TXNRD1, TYK2, TYSND1, UBC, UBE2E2, UBE2M, UBR4, UGCG, UPF3B, URI1, USF2, USP32, USP34, UTP23, UTRN, VAV2,
VCP, VPS50, VSIG10, VTI1A, WDPCP, WDR33, WDR37, WDR45, WDR70, WIPF1, WNK1, WWC1, XPO1, YME1L1, ZBTB46, ZFC3H1, ZFP64, ZNF148, ZNF248, ZNF251, ZNF652, ZNF736, ZNF839, ZNRF3, ZSCAN5A

Down-regulated or lower (498):
ABHD2, ACTN1, ACTN4, ADAMTS19, ADIPOR2, ADISSP, AGAP1, AHI1, AK1, AKAP10, AKAP13, ALKBH1, ALKBH5, AMZ1, ANAPC5, ANAPC7, ANKRD11, ANKRD44, ANO10, ANO6, ANP32B, ANXA2, AOPEP, AP2M1, APBB2,
ARHGAP17, ARHGAP24, ARID4B, ARIH2, ARL15, ASH1L, ATP13A3, ATP1A4, ATP2A2, ATP5F1B, ATP5MC2, ATRX, ATXN7, AVL9, AZIN1, BAZ1B, BAZ2B, BCAS2, BCAS3, BCL2L11, BCL7A, BMP7, BMPR2, BRD3, BRIP1,
BRK1, BSG, BTBD7, BTRC, CAND1, CANX, CAPNS1, CAPZA1, CAPZB, CARMIL1, CASK, CBX1, CCDC47, CCDC6, CCSER1, CCT3, CDH15, CDH18, CDK13, CDK19, CDV3, CERS6, CHCHD3, CHD6, CLASP1,
CLCN7, CLIC1, CLIC4, CLIP1, CLOCK, CNNM4, COG5, COL18A1, COL5A1, COPB1, COPE, COPG2, COX4I1, CPSF3, CREBBP, CRYBG1, CSDE1, CSNK1A1, CSPP1, CST3, CTNNA3, CTNND2, CUL5, CUX1, CYRIB,
DAAM1, DARS1, DBNDD1, DCDC2, DCPH1, DCTPP1, DDOST, DDX6, DENR, DGCR2, DHX15, DHX9, DIAPH2, DIDO1, DLC1, DNA2, DNAJC5, DOCK5, DPY19L4, DSPP, DSTN, DTNA, DTNB, EAPP, ECE1,
ECHS1, ECT2, EDF1, EEA1, EGR1, EIF2S1, EIF3A, EIF3G, EIF3K, ELOF1, ELOVL6, ELOVL7, EMCN, EMP2, ENO1, EPN2, EPRS1, ERBB3, ESD, ESRP1, ETF1, ETV6, EVL, EXOC4, EZR,
FAM234A, FANCA, FANCD2, FANCI, FBXL18, FBXO21, FERMT2, FGF12, FGF13, FLNA, GAPDH, GATAD1, GATAD2B, GIPC1, GLE1, GLUL, GNA12, GNA13, GNAQ, GNAS, GNB1, GOLGA2, GOLGA4, GORASP2, GPC6,
GPHN, GPR157, GRAMD1A, GSK3B, GTF2I, GTF2IRD1, H2AX, H2AZ2, H2BC5, HACD2, HDGFL3, HEATR6, HIP1, HIPK2, HMGB1, HNRNPA1, HNRNPAB, HP1BP3, HSF1, HSP90AA1, HSPB1, IDH2, IER5L, IFI27, IFI6,
ILRUN, INF2, INPP4B, INTS2, IRS1, ITGA2, ITGB1, JUP, KAT6A, KAZN, KDM5B, KDM7A, KIAA1671, KIF21A, KLHL20, KPNA4, KRCC1, KRT80, LAPTM4B, LARGE1, LARP4, LATS1, LDLR, LDLRAD4, LLGL2,
LMNA, LOC112694756, LPP, LRBA, LRIG1, LRP1B, LRPAP1, LYPD3, MACF1, MAD1L1, MALRD1, MAN1A2, MAP3K2, MAP4K4, MAP4K5, MAPK14, MAPK6, MAPKAPK2, MARCHF1, MARK4, MAST2, MBOAT1, MDM2, MDM4, MICU2,
MIDEAS, MLPH, MLXIP, MPHOSPH8, MRFAP1, MRPL13, MSH2, MTDH, MYH9, MYL6, MYO5C, MYO9B, NAALADL2, NAP1L1, NCAPG2, NCOA3, NDUFS1, NEBL, NECAB1, NEDD9, NHERF1, NIBAN2, NIPSNAP1, NME1, NOL4L,
NOL8, NOLC1, NOP58, NPAS3, NPDC1, NPLOC4, NR2F2, NRIP1, NT5DC3, NUDC, NUMB, OLA1, PA2G4, PALLD, PAPOLA, PARD3B, PARD6B, PARK7, PAWR, PBX3, PCMT1, PEBP1, PFKFB3, PFN1, PGR,
PHF14, PHGDH, PICALM, PIGM, PIP5K1A, PITPNC1, PLEKHA5, PLOD2, PLPP3, PLXNA4, PMEPA1, PNKP, PODXL, PPIB, PPM1D, PPM1G, PPP1R13L, PPP2R5E, PPP6R2, PPP6R3, PRAG1, PRDM4, PRDX5, PRKCE, PRPF6,
PRRC2B, PSMA3, PSMD12, PSMD5, PSPC1, PTMS, PTPN13, PTPRG, PXDN, QKI, RAB28, RABL6, RAI1, RARS1, RASA2, RASAL2, RBBP4, RBBP5, RBM10, RC3H2, RCC2, RFWD3, RMND1, RNASE3, RO60,
RPL29, RPL38, RPL4, RPL8, RPS11, RPS19, RPS29, RPS6, RPS6KB1, RPS7, RREB1, RRM2, RSL1D1, S100A10, SAPCD2, SCAF1, SEC11A, SENP6, SERF2, SF3B3, SFPQ, SHPRH, SIL1, SIPA1L1, SIRT7,
SKA2, SKIL, SLC1A5, SLC20A2, SLC25A1, SLC25A2, SLC25A25, SLC25A33, SLC39A11, SLC7A1, SLC9A1, SMIM14, SMURF2, SNRPD2, SNX4, SOS1, SPOPL, SPTLC2, SRBD1, SRGAP2, SRP54, SRPK2, SRRM2, SSBP3, SSH2,
SSR2, STARD13, STK38L, SUPT16H, SVIL, SYCP2, SYMPK, SYT1, TAF11, TANC2, TAOK3, TBC1D16, TBC1D5, TBL1X, TCF25, TCF7L2, TEAD1, TGFB1, TGFB2, THOC7, TK1, TKT, TMCC1, TMEM120B, TMEM150C,
TMEM258, TNPO2, TOP1, TPD52L1, TPD52L2, TPM3, TPM4, TRA2A, TRIM27, TRIM28, TRIM33, TRIM37, TRIM56, TRIO, TRPM7, TRPS1, TSEN2, TTC19, TTC3, TTL, TUBA1B, TUBD1, TUFM, TUG1, UBA2,
UBAP2, UBAP2L, UBB, UBE2L3, UBE3C, UBL3, UBTF, UBXN7, UGDH, USP1, UVRAG, VAPA, VAPB, VEZF1, VMP1, VPS72, VTA1, WAC, WASF2, WEE1, WWP1, WWTR1, XPO4, XRN2, XXYLT1,
YARS1, YES1, YLPM1, YPEL1, YWHAB, YWHAE, YWHAZ, ZBTB35, ZDHHC20, ZER1, ZMYM2, ZMYM5, ZMYND8, ZNF124, ZNF217, ZNF277, ZNF367, ZNF516, ZNF644, ZNF75D, ZRANB3, ZWILCH, ZZZ3
